Gene list: FGFR2 knockdown 96h HA1E
Species: Homo sapiens
Database: Enrichr library L1000 Kinase and GPCR Perturbations
Set type: genes differentially expressed after knockdown, knockout, mutation or overexpression of the named gene
Resource: https://clue.io/

Up-regulated or higher (300):
ACKR5, ACOT11, ADAM18, ADTRP, AFF2, AIRIM, ALPG, ANGEL2, ANKRD26, ANO1, AREG, ARHGEF12, ARL4D, ART1, ART4, ATN1, ATP6V1F, ATXN8OS, AVL9, AVPR2, BPY2, BRWD1, BTG4, BTN2A2, BTN2A3P,
BTRC, CA5A, CAMK1G, CAMK2A, CBY1, CC2D1A, CCDC144A, CCDC7, CCDC85B, CCZ1, CDK20, CEACAM6, CEBPZ, CEP162, CEP41, CFAP43, CFAP44, CFAP46, CIITA, CMKLR1, COL11A2, COL19A1, CPEB3, CPLANE2, CREBL2,
CRHR2, CRLF2, CSTA, CTAGE9, CXCR5, CYP20A1, CYP2B6, DAPK2, DCAF8, DEPDC5, DGCR6L, DGKQ, DLX6, DMRT1, DNAAF1, DNAH6, DNAJC16, DOCK6, DPF3, DRP2, DSCR4, DUSP21, DYRK4, EDN3, EFCAB6,
EFCC1, ENTPD7, EPM2A, EPX, ERC1, ETV6, FAM204A, FBXW10B, FCAR, FCHSD2, FERRY3, FLJ11292, FSHB, FSTL4, GABARAPL3, GAS8-AS1, GH2, GIMAP4, GJB4, GLP1R, GNAT1, GOLGA2P5, GOLGA6A, GPR157, GPR21,
GPR68, GSN-AS1, HFE, HOXA4, HOXD12, HS3ST3B1, HTR1E, HTR6, IFITM3, IFNA21, IGSF9B, IL12B, INPP5B, IPO8, IQSEC2, IRF5, ITFG2, KATNIP, KCNJ5, KDM8, KHDC4, KIAA0509, KIF25, KIF25-AS1, KMT2D,
KRT38, KRT83, LARGE1, LCAT, LHB, LIMS3, LINC01558, LINC03124, LIPE, LOC100130331, LOC220077, LOC441204, LOXL3, LPAL2, LRRC23, MACF1, MAPK4, MATN1, MATN3, MAU2, MBTPS1, MC2R, MC5R, MCM3AP, MDM2,
MED12, MOB1A, MOGAT2, MOS, MRE11, MRPL4, MRPS11, MSH6, MTMR3, MYO15A, NAA40, NDUFB8, NEK1, NEU3, NFKB2, NFRKB, NOD1, NPAT, NPHP1, NPPC, NPY4R, NR5A1, NR6A1, NRP2, NUDT7,
ODAD2, OPRL1, OR12D2, OR1D2, OR1F2P, OR2H1, OR2S2, OR5I1, OR7A17, OSBPL10, PACS1, PARD6B, PCDHGA1, PCDHGB5, PCNX2, PDAP1, PDE1B, PDE3A, PEX16, PEX5, PFN1, PHAF1, PHF21A, PLA2G2F, POLM,
POLR2A, PPFIBP1, PRICKLE3, PRPH2, PRY, PSG11, PSG7, PSME3IP1, PSORS1C2, PYY, PZP, RAP1GAP, RAP2B, RASGRF1, RASIP1, RGR, RHPN1-AS1, RLBP1, RMI1, RNF122, RNF17, RNF8, ROBO4, RPS28, RPUSD2,
RUNX2, SAFB, SARDH, SCAND2P, SCAPER, SCGB2A1, SCN5A, SETDB1, SHBG, SIRT5, SLC11A1, SLC17A7, SLC1A6, SLC24A1, SLC25A30, SLC4A5, SLC66A1, SLIT3, SOAT2, SPAG11A, SSX7, ST8SIA5, STAG1, STAM2, SUOX,
TAAR2, TAAR5, TAF1C, TAOK2, TAS2R13, TAS2R14, TBX1, TBX19, TBXA2R, TCL6, TCP11L1, TERT, TGFA, THPO, THRB, THTPA, TNFRSF10D, TNK2, TNKS2, TNXB, TP63, TREH, TREM1, TRIM26, TRIM29,
TRPV4, TSNAXIP1, TTC23, TUBGCP2, TULP3, ULBP1, ULK1, USP6NL, VENTXP1, WNT10B, WNT2B, WRAP73, XRCC3, YJU2B, YTHDC2, ZC4H2, ZFX, ZHX3, ZKSCAN3, ZNF154, ZNF23, ZNF391, ZNF512B, ZNF79, ZSCAN26

Down-regulated or lower (300):
USP24, RPS23, SAA3P, VEZT, MVK, RAB3B, TRAK1, PGK2, AVP, CCDC85C, CD44, CENPO, SLC25A23, MGAT5, ANTXR1, H2AX, MCRS1, PGM5, WDR59, EIF5A2, ASMT, LBX1, THOC7, PLOD3, H3-4,
ZFP36L1, PPP1R12A, PDPK1, PYGO1, USP14, ACTG1, ARHGAP17, C5orf22, MUC3A, GDF11, ETV2, COQ3, KCNQ4, LIMK1, KRTAP5-9, ZC3H15, BMP3, RER1, SLC35B1, KLHL29, FKBP8, C14ORF56, LRIT1, MAPKAP1, CEMP1,
PCMT1, EIF4G2, ASPHD1, NUP155, SRF, NPPB, KCNC4, CES1P1, GTPBP4, SLC25A42, RFPL2, SZRD1, LFNG, TMCO1, NIN, LOC100134713, KCNK7, PLPP1, PIK3R2, ABCC8, FAM66D, WDR55, NOP14-AS1, PDLIM7, IRGC,
ZBP1, RPS12, NECAB3, MRTFA, CSRP1, DGKE, NMRK2, ADNP2, SLC9A5, KCTD2, RHBDL1, TRIM46, H2AP, VPS4A, SSTR1, RPL32, UBAP2L, EXT1, ARR3, GTF3C1, OGG1, RPS3A, SMAP1, NUP98, DCAF1,
CIZ1, KPNA1, NR2F6, GIPR, IGH, CUL2, INSRR, ATF6B, EMC1, CLN6, CHAC1, LOC79999, SNRNP200, TCP1, JPH2, ARHGAP11A, DIO3, CRYBA2, NTN3, ANTKMT, RPL30, TUBA3C, TNPO3, SEC24B, INSL6,
MAT2A, NCLN, SRP72, SS18L2, DYNLT1, TSC22D2, FSTL1, ASXL1, FBXL18, CANT1, RBM42, NPAS1, MAST2, POLG, LRCH1, SYNPO2L, NUBP2, ELOVL1, DNAJC8, CFL1, FNDC8, NDUFAF5, EPN3, CREBBP, POLR2L,
RAB14, GABRG3, IL21, PMPCA, ATP2B3, QRICH1, PPT1, VWA7, POU6F1, LPAR4, MEST, CALU, BCAP29, PBRM1, TPM1, PODXL2, HIC1, NECTIN1, TADA3, HS3ST1, BAG3, CLN5, CACNA1G, FGF18, MYO7B,
EIF4E2, SMPD1, NKX2-5, CBLB, NKX2-8, EAF2, ALX3, BORCS8, MTMR14, CBLL1, SBF1, RBMS2, PSKH1, BIRC5, BICDL1, PRKAA1, PAM16, NUP188, MYO1C, PRDX6, YY1, HYAL3, ZNF613, RNGTT, GPR135,
DHX15, DUS2, KDM3A, CCN1, SYDE1, PTCD3, RAD51C, NRDE2, ERG28, GPR31, SSTR4, CSNK2A1, EIF5B, UIMC1, GP6, VCL, LMF2, CAMSAP1, PIGC, SNTG2, BOK, BAZ2A, FUT5, URB2, DALRD3,
FKBP4, SPX, CDKL5, ERI3, ZNF35, MTA2, CHRNE, COLQ, PIK3CG, MAP2K7, TRIM3, TPI1, RAPSN, PRPS1, SDHB, TES, NFIC, UBR4, SLC26A1, RIC8A, ACHE, TBC1D29P, PRCP, UQCR10, MAPKAPK5-AS1,
CDC20, PRORP, DDX47, MED16, FHL3, TYMS, GUCA1B, KMT5A, PGAM2, CCDC28B, FGF6, GJA9, PIGQ, WNT8B, SNTB2, CINP, USP19, SLC12A4, NT5M, RENBP, ABTB2, HAND2, SRSF10, ASF1B, TRMT5,
LDLR, TRAV8-3, FBXW4P1, APBB1, B4GALT2, NAA15, HTR7P1, LENEP, ZNF639, AADAC, GPR25, KLF12, HCN2, ADAMTS3, KIF5C, LHX1, GEMIN2, USP22, CRH, YIPF1, TMEM115, CABP2, DR1, PPP2R5E, CRIP1
